CPC013 VCAP 6H-BRD-K11663430-10.0
Homo sapiens, Enrichr library LINCS L1000 Chem Pert

Set type: genes differentially expressed after treatment with a drug or compound
Resource: https://clue.io/

Up-regulated or higher (23):
ABCA5, ABCC3, ACAA2, BABAM2, BTBD7, C6orf62, CALM1, CCDC144A, CCR3, CDKN2A, COQ8A, DAG1, DNAH3, ERBB3, F7, FIS1, FMO5, LDHC, LMF2, PLS1, RETREG2, TAF7L, USP22

Down-regulated or lower (11):
- BAZ2A (bromodomain adjacent to zinc finger domain 2A)
- DBI (diazepam binding inhibitor, acyl-CoA binding protein)
- DMAC2L (distal membrane arm assembly component 2 like)
- DUSP4 (dual specificity phosphatase 4)
- FHL1 (four and a half LIM domains 1)
- IGFALS (insulin like growth factor binding protein acid labile subunit)
- ITM2B (integral membrane protein 2B)
- KCNJ12 (potassium inwardly rectifying channel subfamily J member 12)
- PDE4DIP (phosphodiesterase 4D interacting protein)
- SHTN1 (shootin 1)
- TM2D3 (TM2 domain containing 3)
